# CPC015 A549 24H-betamethasone-10.0

Organism: Homo sapiens
Source: Enrichr library LINCS L1000 Chem Pert
Set type: genes differentially expressed after treatment with a drug or compound
Resource: https://clue.io/

Up-regulated or higher (91):
PPP1R14D ZC3H7B APOBEC3B IL16 FOSL1 CCHCR1 CHCHD7 ADA LEPR BCL6 CUL5 SHTN1 COL19A1 FRZB BAZ2A ATF4 TCTA ATP5PF P2RY13 BTF3P11 ATP6V0E1 ACSL1 TRIM13 RASGRF1 FOXF1
CHD9 AGA ATP6V1F MOG CELF3 TIPARP SIRT3 C11orf71 DPT CADM4 ATP2B1 USP14 EHD2 APEH DYRK1B CYP1A2 ZNF451 ARFIP1 BTBD2 ACTG1 PNMA2 ABI2 APOBEC3A ACAA2 TDP2
BMAL1 ARID5B CYTH1 IL21R LDB1 ABHD4 DHRS12 ITPR1 XIST ADRA2B ING1 NOL3 GLUL HBS1L PRCP C1orf35 HS3ST3A1 ZSWIM1 HRH3 CCDC144A LGI1 ADRA2A CCDC59 PRDX1 EPS15
CASP1 ASB4 AMDHD2 ANP32A SLC5A6 PLS1 SQOR APOE MAPKBP1 SORBS3 PUS7L ETV2 KRT4 MTMR1 ADH5 APBA1

Down-regulated or lower (162):
MVB12B, ZNHIT2, ALOX12, SRC, SLC17A2, TIMM17B, PLSCR2, CHD8, POP5, ZYX, POLR1HASP, SMC4, SLC38A7, ZC2HC1C, GPX7, FUBP1, ZZZ3, RIMS2, ERC2, ACOT13, CYP3A43, SH3BP5, ZNRF4, PSME2, FOLH1,
ADGRE3, ATP5F1D, PLSCR4, ABCA6, SQLE, APAF1, XBP1, ZNF783, IPO9, PLS3, CYBB, ZNF93, C6orf62, RPL18, SOD2, ASB1, GDPD5, DDX28, TANC2, SPPL2B, AOX1, CEND1, PLOD2, DAXX, GABRG2,
BOP1, HDC, KNOP1, AP4S1, ABCA5, EED, CD55, SRGN, ALX3, TMEM97, ZNF839, LAGE3, SPINK2, SLC3A2, OXCT1, CREM, SNAPC3, IL6ST, ZSCAN12, EHMT1, CACNA1I, PLXDC1, API5, SNCA, PTPN21,
HFE, DBN1, DEPDC5, PLXNB1, RFPL2, FGFR2, PROS1, ZPBP, ZZEF1, PPP1R14B, ADGRB3, ZP2, ATP2C1, CARMIL1, ATP2A3, DIRAS3, CDV3, PLP1, ATP6V1D, XPNPEP2, RFX1, DNPH1, SLC35E2A, DDX27, CPNE6,
IL27RA, SLC38A6, CMAS, SRPK3, POLR3F, FAM149B1, FAM153A, CD7, SERPINB3, GFI1B, ZNF787, SIKE1, PLXNA1, CDHR1, ZNF84, RNASEH2A, DPY19L2P2, HAL, KRIT1, SLC22A1, CDH18, CDC16, EIF4EBP1, SLC29A1, ARHGAP26,
KIF14, DDOST, IL1B, NR3C1, ZNHIT1, TGFBR2, SSTR3, EPRS1, EHD3, ERLIN1, ZRSR2, H2AC8, NPR2, ZNHIT6, CIAO3, MAPKAPK5, GYS1, ADD3, CDC25B, ZNF79, AQP1, CDKN2D, NQO2, ZNHIT3, PODXL,
BIRC3, AKT1, ZSCAN16, ALOX12B, ULK2, SLC30A10, NALF1, CD47, PRPF18, PAFAH1B3, SPN, LINC00339
